Silenced gene: MFGE8
Species: Homo sapiens
Database: CM4AI KOLF21J CRISPRi Gene Perturbation Atlas, Harmonizome

Up-regulated genes (213):
ABCC11, ACOT1, ACVRL1, ADAMTS15, ADGB, ADGRF5, AKR7A3, ALB, ANGPTL5, ANKRD33, ANXA9, AP1S2, ARG1, ARMCX5-GPRASP2, ASPNAT, ATP6V0D2, BPIFA2, BSND, BSPH1, C15orf62, C1orf146, C1QTNF1, C1QTNF9, C20orf204, C6,
C6orf89, C7orf57, CD300LF, CD80, CDC25C, CERKL, CHEK1, CIZ1, CLEC11A, CLEC14A, CMTM4, CMTM5, CNRIP1, COX8C, CPED1, CPLX1, CRACR2B, CRYBB2, CSNK2A1, CSTA, CXCR2, CXorf65, CYP2A6, DCAF6, DEFA5,
DES, DMRTB1, DNAAF1, DNAJC15, DNAJC5G, DQX1, DSG3, DYNC1LI2, EPPIN, ERCC4, ERMN, ERVV-2, FABP1, FAM161B, FAM78A, FAM90A1, FCHO2, FCHSD2, FGL2, FMO2, FMOD, FOXJ1, FXYD7, GALR3, GJA4,
GLYATL1B, GOLGA6L4, GOLGA8J, GPR55, GPR82, GRAP2, GREP1, GRM6, GYS2, H2AC1, HBA2, HCN1, HDAC1, HDHD5, HIC1, HKDC1, HLTF, HMGN4, HPCAL4, HPS3, HTR1D, HTR4, IDO2, IFIT1B, IGFL2,
IL19, IL1B, INHBB, INTS6, ITPKA, ITPR3, KCNE4, KCNK15, KCNT2, KLRF2, LEMD2, LRRD1, MAGED4B, MAJIN, MAP3K19, MCHR2, MEIOSIN, MELK, MOGS, MTF1, MYG1, MYOC, NCF1, NKX6-1, NMUR2,
NPBWR1, NPPB, NXPE1, NXPE2, NXPH3, OR13G1, OR1A1, OR1C1, OR2AG1, OR51I2, OR52A5, OR9H1, OVOL3, P2RY13, P2RY8, PCDHB14, PDIA2, PENK, PLA2G2C, PLAAT5, PLB1, PLCD4, PLSCR2, PNMA6F, POMT2,
PPBP, PPEF2, PQBP1, PRR29, PTGER4, RAB11FIP4, RBM15B, RERGL, RETNLB, RFPL3, RGS21, RGS4, RIC8A, RNF183, RNF227, RSPO1, SAA4, SAMD11, SCN3A, SGPP2, SIX2, SLC22A11, SLC22A13, SLC7A6, SLC9A3,
SMIM22, SPACA5, SPATA2L, SPATA31H1, SPATA32, SPEF1, SPINK4, SPINK6, STAG1, STARD4, SVOP, TAF7L, TEX29, TFAP2A, TGM3, TMEM40, TMPRSS11F, TNFSF15, TRAF2, TRIM67, TRIM74, TRIO, UBE2U, UGT1A10, UPK3A,
VXN, WDR73, WFDC10A, WFDC6, WFDC8, WNT16, WNT7B, ZFTA, ZMAT3, ZNF524, ZNF574, ZNF596, ZSCAN2
